Gene list: Riluzole hydrochloride_J82
Species: Homo sapiens
Database: Harmonizome dataset Tahoe Therapeutics Tahoe 100M Perturbation Atlas
Description: Riluzole hydrochloride perturbation in J82 cell line (Tahoe Therapeutics)
Set type: drug perturbation
Association: gene-drug perturbation associations by differential expression of gene following drug perturbation
Measurement: gene expression by RNA-seq

Increased expression (100):
- SERPINE1 (serpin family E member 1)
- MYH9 (myosin heavy chain 9)
- IGFBP3 (insulin like growth factor binding protein 3)
- PODXL (podocalyxin like)
- PALM2AKAP2 (PALM2 and AKAP2 fusion)
- MSN (moesin)
- LOC112694756 (uncharaterized LOC112694756)
- FLNA (filamin A)
- ITGA3 (integrin subunit alpha 3)
- FOSL1 (FOS like 1, AP-1 transcription factor subunit)
- HEG1 (heart development protein with EGF like domains 1)
- HLA-C (major histocompatibility complex, class I, C)
- SET (SET nuclear proto-oncogene)
- BCL2L1 (BCL2 like 1)
- LDHA (lactate dehydrogenase A)
- EEF2 (eukaryotic translation elongation factor 2)
- PHLDB2 (pleckstrin homology like domain family B member 2)
- ACTG1 (actin gamma 1)
- NONO (non-POU domain containing octamer binding)
- COL5A1 (collagen type V alpha 1 chain)
- KLF7 (KLF transcription factor 7)
- VEGFA (vascular endothelial growth factor A)
- CEP250 (centrosomal protein 250)
- ACTN1 (actinin alpha 1)
- DCBLD2 (discoidin, CUB and LCCL domain containing 2)
- SRRM2 (serine/arginine repetitive matrix 2)
- ABCA1 (ATP binding cassette subfamily A member 1)
- TNIP1 (TNFAIP3 interacting protein 1)
- TPM3 (tropomyosin 3)
- NCOR2 (nuclear receptor corepressor 2)
- KRT8 (keratin 8)
- NAV2 (neuron navigator 2)
- FLNB (filamin B)
- FTH1 (ferritin heavy chain 1)
- HNRNPA1 (heterogeneous nuclear ribonucleoprotein A1)
- AXL (AXL receptor tyrosine kinase)
- ZEB2 (zinc finger E-box binding homeobox 2)
- HNRNPA2B1 (heterogeneous nuclear ribonucleoprotein A2/B1)
- YBX1 (Y-box binding protein 1)
- CPNE1 (copine 1)
- ELL2 (elongation factor for RNA polymerase II 2)
- ARGLU1 (arginine and glutamate rich 1)
- PRRC2A (proline rich coiled-coil 2A)
- RAD23B (RAD23 nucleotide excision repair protein B)
- TRIO (trio Rho guanine nucleotide exchange factor)
- SMC1A (structural maintenance of chromosomes 1A)
- MAP4K4 (mitogen-activated protein kinase kinase kinase kinase 4)
- PPP3CA (protein phosphatase 3 catalytic subunit alpha)
- CD59 (CD59 molecule (CD59 blood group))
- NIBAN2 (niban apoptosis regulator 2)
- CALR (calreticulin)
- PLOD2 (procollagen-lysine,2-oxoglutarate 5-dioxygenase 2)
- PLEC (plectin)
- BCAR3 (BCAR3 adaptor protein, NSP family member)
- TMSB4X (thymosin beta 4 X-linked)
- ZNF148 (zinc finger protein 148)
- CAP1 (cyclase associated actin cytoskeleton regulatory protein 1)
- PFKP (phosphofructokinase, platelet)
- EEF1G (eukaryotic translation elongation factor 1 gamma)
- MPRIP (myosin phosphatase Rho interacting protein)
- ERBIN (erbb2 interacting protein)
- RLIM (ring finger protein, LIM domain interacting)
- TXNRD1 (thioredoxin reductase 1)
- UBA6 (ubiquitin like modifier activating enzyme 6)
- NUMA1 (nuclear mitotic apparatus protein 1)
- FRMD6 (FERM domain containing 6)
- ANKRD36 (ankyrin repeat domain 36)
- ARID1A (AT-rich interaction domain 1A)
- UACA (uveal autoantigen with coiled-coil domains and ankyrin repeats)
- SMAD3 (SMAD family member 3)
- HUWE1 (HECT, UBA and WWE domain containing E3 ubiquitin protein ligase 1)
- DST (dystonin)
- HNRNPA3 (heterogeneous nuclear ribonucleoprotein A3)
- KPNB1 (karyopherin subunit beta 1)
- NAV1 (neuron navigator 1)
- STAT1 (signal transducer and activator of transcription 1)
- HNRNPU (heterogeneous nuclear ribonucleoprotein U)
- ZNF841 (zinc finger protein 841)
- HSPA9 (heat shock protein family A (Hsp70) member 9)
- EEFSEC (eukaryotic elongation factor, selenocysteine-tRNA specific)
- RPL3 (ribosomal protein L3)
- BHLHE40 (basic helix-loop-helix family member e40)
- ECPAS (Ecm29 proteasome adaptor and scaffold)
- KMT2D (lysine methyltransferase 2D)
- HYOU1 (hypoxia up-regulated 1)
- F3 (coagulation factor III, tissue factor)
- RAPH1 (Ras association (RalGDS/AF-6) and pleckstrin homology domains 1)
- KTN1 (kinectin 1)
- POTEF (POTE ankyrin domain family member F)
- TNIK (TRAF2 and NCK interacting kinase)
- SEC61A1 (SEC61 translocon subunit alpha 1)
- SF3B1 (splicing factor 3b subunit 1)
- CRIM1 (cysteine rich transmembrane BMP regulator 1)
- DIDO1 (death inducer-obliterator 1)
- UAP1 (UDP-N-acetylglucosamine pyrophosphorylase 1)
- CENPF (centromere protein F)
- PCBP2 (poly(rC) binding protein 2)
- SETX (senataxin)
- AP2M1 (adaptor related protein complex 2 subunit mu 1)
- DBN1 (drebrin 1)

Decreased expression (100):
FN1, GAPDH, ABI3BP, PHACTR1, NALF1, HSPA5, SLIT2, INTS6, GLIS3, TPT1, DEK, DLG1, IGFBP5, ASPH, ZSWIM6, TLE4, RAI14, GNAS, FTL, CXCL8, GBE1, STAU1, SCD, NAP1L1, MAP4,
CCND1, SEMA5A, GLS2, HERC4, NAMPT, AHNAK, PTMA, MARCKS, HSPH1, RTN3, HMGB1, POSTN, RPL26, TFPI, TKT, YWHAB, ARL6IP1, HLA-B, DPYD, ITGA1, IER3, ZNF804A, DNAH11, NDRG1, MAML2,
RPL34, MT2A, SOD2, BASP1, SBF2, TAF1D, ZFP36L1, COL3A1, SULF1, SQSTM1, ADAM32, BTG1, GNB1, DTNA, RPLP2, RPL32, RPL12, SLC25A36, CSTF3, ASXL1, SNX14, CUL4B, CAVIN1, MTDH, ABTB2,
DNAJA1, ERRFI1, WASF2, UGGT2, TAS2R14, LOX, CEMIP2, RPS24, S100A10, ARFGEF2, VIM, ANKRD10, ACSL4, SLC38A2, DIAPH2, ADAMTS6, DIPK2A, MBNL1, RPL35A, FRMD4A, RBM39, DENND1A, PNRC1, CD55, AEBP2
